# CRCGN010_HEPG2_24H:M15

Organism: Homo sapiens
Source: Harmonizome dataset Carcinogenome Chemical Perturbation Carcinogenicity Signatures
Set type: small molecule perturbation
Association: gene-small molecule perturbation associations by differential expression of gene following small molecule perturbation
Measurement: gene expression by L1000 assay

isoniazid 10.05 um perturbation at 24 h in HEPG2 (Carcinogenome)

Increased expression (26):
MSRA, PPARG, E2F2, CHMP6, P4HTM, MAP7, GPER1, TREM1, PRKCH, PLS1, STIMATE, GPATCH8, TIMM22, CSK, IDE, DYNLT3, SSBP2, DYRK3, RFNG, ADAM10, DDX42, CDC45, STXBP2, ZNF318, SRC,
FTO

Decreased expression (24):
- KDM3A (lysine demethylase 3A)
- CASC3 (CASC3 exon junction complex subunit)
- CNDP2 (carnosine dipeptidase 2)
- CCNB2 (cyclin B2)
- COG2 (component of oligomeric golgi complex 2)
- ST6GALNAC2 (ST6 N-acetylgalactosaminide alpha-2,6-sialyltransferase 2)
- HAT1 (histone acetyltransferase 1)
- ZNF586 (zinc finger protein 586)
- PCK2 (phosphoenolpyruvate carboxykinase 2, mitochondrial)
- TSPAN4 (tetraspanin 4)
- CTNND1 (catenin delta 1)
- YTHDF1 (YTH N6-methyladenosine RNA binding protein F1)
- CPNE3 (copine 3)
- HMGCS1 (3-hydroxy-3-methylglutaryl-CoA synthase 1)
- OXA1L (OXA1L mitochondrial inner membrane insertase)
- TLR4 (toll like receptor 4)
- GNAS (GNAS complex locus)
- C5 (complement C5)
- PCNA (proliferating cell nuclear antigen)
- IDH1 (isocitrate dehydrogenase (NADP(+)) 1)
- MPC2 (mitochondrial pyruvate carrier 2)
- DDX3Y (DEAD-box helicase 3 Y-linked)
- DNMT1 (DNA methyltransferase 1)
- CDK5RAP1 (CDK5RAP1 mitochondrial tRNA methylthiotransferase)
